Set: CPC009 MCF7 6H-BRD-K20914082-10.0
Species: Homo sapiens
Database: Enrichr library LINCS L1000 Chem Pert
Set type: genes differentially expressed after treatment with a drug or compound
Resource: https://clue.io/

Up-regulated or higher (47):
AASS, ABCA1, ALDOB, AMT, AMZ2, ANAPC13, ANK1, ANKRD12, ANXA2P2, BCR, BICD2, BNC2, CD81, CDK1, CEP76, CLN3, CPD, CYLD, DDB1, DUSP7, DUT, DYRK1B, ENTPD6, EP300, ERGIC3,
GABRR2, IFNA14, ITCH, KCND3, KDM3A, KLHL21, LINC01565, METTL4, NOC2L, NOP14-AS1, NRF1, NTRK2, PKLR, PLCE1, PPP1R17, PTK2B, RPAP1, SH3BP5, SYNGR3, TALDO1, TANC2, USP14

Down-regulated or lower (32):
ADA, ADI1, ADSL, API5, APMAP, ASAP3, CCNC, CDC14B, CEP104, CHML, CNOT8, COL6A1, CTSE, DDX60, DHDDS, DNAJB5, DPF2, DPT, ENPP1, FBXO7, FGF14, FTSJ1, HBB, HDAC6, HLA-DRA,
KCNK5, NOP14-AS1, PODNL1, RBCK1, RHOV, TRPM3, ZNF821
